# NMRAL1

Organism: Homo sapiens
Source: CM4AI KOLF21J CRISPRi Gene Perturbation Atlas, Harmonizome

Up-regulated genes (247):
OR4D9, C1QL4, BNIP5, CRYZL1, AHSG, DUSP8, VSTM1, EMCN, RTL5, SPNS2, CYP2E1, FOXL2NB, AMIGO1, ADRB1, WFDC13, CALR, SNRPB, IRX5, HAUS4, LAIR1, GBX2, KCNH4, CCT6A, SCN10A, NME5,
DROSHA, CASP4, B3GNT6, TXLNB, CEMP1, MFSD6L, HJV, SLC45A2, PES1, DNAJC8, OARD1, SLCO1C1, DRC1, LPCAT3, LHX6, SMIM28, PDE7B, MEIOSIN, NIBAN3, SMAD7, TMEM176A, SULT1C4, GRK7, MPRIP, MRPS34,
HAL, LMX1B, C19orf53, TBX20, LMOD2, TDRP, CHCT1, ODAD1, CAPN14, LRRK2, EPCIP, SIM2, PPP1R3E, ACOT12, B3GNT8, NDUFS8, SMOC1, ALDH8A1, DLX4, TEX101, NEURL3, FBXO31, ICAM4, GOLGA8R, TMEM209,
IL4I1, DAO, RELL1, LOC122526780, PTGFR, NNMT, PRKRA, ABCC8, PACSIN2, JOSD1, TOMM7, CFAP276, PITX1, AKAIN1, CDH15, ABCC9, GPRASP3, UNC45B, EVI2A, CNTNAP4, BRINP2, ASIC4, ADGB, SCARA5, STOML3,
POTEJ, ZNF132, LRRN4, ABI3, DYNAP, MAB21L2, MMP28, TPH2, LPO, ARHGEF15, GALNT16, ERAP2, GDPD4, OR2A1, CD8A, MPIG6B, TMEM71, NPIPA8, MEIG1, OR8D4, PDCL2, SFN, FNDC5, TREH, SLC26A4,
C11orf87, LRRC71, NID1, MINAR1, GPR83, CCT4, CFAP184, ZPBP, SLC29A2, NARS1, ACOT1, NOX1, TSSC4, CEACAM21, OR2B6, VRK2, LRRD1, NUDCD3, PDF, HUS1B, GPR21, LAPTM4B, OR5V1, SIX1, GPR183,
ANKRD40CL, CYP2A6, GTPBP3, PSMD4, DRD2, APOC2, GPR101, ORMDL1, PON1, EGR2, DEPP1, BAHCC1, TTLL8, HTR6, SSTR1, OR52N5, GLUD1, C1QL3, VCX3A, TMPRSS11D, UBXN4, ANO8, TAS2R13, EOMES, PIK3C2G,
MSC, MOGAT3, TMX3, PRC1, SRPK3, CHMP6, SCNN1D, ERVV-1, TNS4, PWWP3B, HLA-DPA1, OR52H1, SVIP, KCNK9, SPON2, OR2A7, ETV3L, MTPN, TLE6, ARHGAP36, CFAP206, LRG1, ZNF85, ZMYND12, ST6GALNAC5,
FAM178B, CLNK, DDX49, ABCB1, ISM2, LEPR, DEFB134, CST6, GGACT, N4BP1, RNF227, HLA-DQA2, NPIPA7, TEX13C, ALDOB, MAEL, ASGR2, ZNF541, TMEM176B, INSYN2B, CCDC92, KLHL41, NECTIN4, ADAM20, EPRS1,
RHOJ, ABCB11, CTXND1, TRPC5OS, TMC8, GPAT2, ZSCAN22, CKM, ANKS4B, TUBB8, C1orf232, EFCAB8, SPINK6, SMC3, UCP3, NXPE4, TEX38, KCNK7, SYNE4, ACTR3C, SLC22A13, SIRT4
